Gene set: Benfluorex
Species: Homo sapiens
Database: Enrichr library LINCS L1000 Chem Pert Consensus Sigs
Set type: genes differentially expressed after treatment with a drug or compound
Resource: https://maayanlab.cloud/sigcom-lincs/#/Download

Up-regulated or higher (249):
DHTKD1, ERAP1, GTPBP8, KIT, ID1, FGFR1, KIF20A, CEACAM5, GALNT1, MDK, CYP4B1, JPT1, CHRDL1, CASP2, PLPP3, DCXR, PDGFD, CST7, SLC35E3, PPIH, RNASE3, FTO, IGF2BP3, KRT13, HOPX,
PAH, ABHD5, RRM2, ZNF185, TFF3, MT1F, SPINK5, KRT19, MT1H, FSTL1, PRKACB, TACSTD2, PIP, RGCC, APOE, ANXA1, HMMR, LY86, CCNF, COCH, IFI27, TM4SF1, NQO1, TPSB2, ELF5,
CXCL8, PLIN3, MGP, CDK14, GMDS, RBBP4, LRRC17, OGN, ACTA2, MT1G, CANT1, SLC44A4, FOXC1, UCHL1, SMURF2, MUC5B, TCN1, TERF2, OAT, SLC25A37, TFPI, SET, NFIB, OLFM4, S100A2,
JCHAIN, USP7, XYLT1, CEACAM6, IMPDH2, CCN2, UBE2C, IFITM2, GALNT10, SFRP4, SELENOP, TMT1A, NUSAP1, ADIRF, STEAP1, ZCCHC2, PRKCH, KRT15, ARL6IP1, IGFBP2, MYH11, FERMT1, TUBB, PTN, TUBB2A,
GNG4, TUBB3, ZBTB16, VPS35, LEPR, EIF4A3, EIF4A1, LXN, SEPHS1, MT1HL1, CRISP3, TENT5A, NR2F2, APOO, RNASE2, HSD11B2, ADRB2, SNCA, BLM, AREG, UBE2S, ERG, CLDN8, CXCL12, AKAP7,
THBS4, GREB1, FBXO11, BMP4, ASMTL, TSPAN5, CREB3L1, CCNB1, CCNG1, AKIRIN1, CLU, LHFPL6, TOP1, PRG2, DAB2, PCOLCE2, MYLK, PGAM1, CHMP4A, RCAN1, BANK1, MCM10, PSMB8, CSRP2, GLTP,
GLA, AOC1, MICB, EFNA4, TAGLN, ACTG2, GGH, ATP5MC2, PRDX2, FKBP11, ZCCHC24, SPINK1, ANXA6, HHEX, IDH1, PHYH, TOX, HSPA1A, CCNB2, DEFA4, MLF1, SPATS2, IRX5, MPO, LGALS1,
E2F2, CRABP2, ATP5MC3, MT1X, ENO1, F2R, WASHC4, VAMP8, HBB, NR2F1, FABP5, EIF5A, FAIM, AKR7A2, HLA-B, ITM2A, HAT1, SCGB2A2, VCL, PHLDA1, CKS2, ACAT2, MID1, EIF2S3, MT1E,
LTF, MNAT1, MAGEA3, SIX1, NUP85, LYZ, DLGAP5, CYTL1, MT2A, NFATC3, NES, STAR, ADD3, RAP2A, ID3, COX7B, MSLN, RETN, PCYOX1L, COX4I1, BACH2, CDKN3, IL17RB, PDE4A, NPM1,
SERPINB5, SMAD1, ARMCX6, MKNK2, SEMA3A, TIMP4, STAT3, DPH2, CXCL14, COL5A2, IGF1, OLFM1, CHPT1, SHCBP1, MARCKSL1, ALDH1A3, IQGAP2, SLC22A4, DCAF16, ACOT9, TUBB4B, HNRNPL, CXCL2, PTTG1

Down-regulated or lower (240):
ITGA4 IFI44 ST18 FYN SLC4A2 CCL8 PXN GTPBP2 LAMB1 ETNPPL RRBP1 CBS HPGD AUTS2 MLLT3 RNH1 TLN1 RPS4Y1 FGB RCAN2 STXBP6 AMIGO2 PROM1 TSPAN15 ZBTB18
LGALS2 MET GAB2 HSPA2 GSTM3 TJP2 SRD5A1 SST CSDE1 ST6GALNAC5 PTPRD TDO2 PSAT1 DES PTPN3 IDO1 KDM7A THBD CARMIL1 EPB41L3 PFKM MEIS2 RAPGEF5 MFAP3L IGF2R
ARPP19 CASP1 SIRPA RETREG1 ADCY7 ENO2 SLCO4A1 CNPY3 GRK5 SQLE REEP1 KRT7 VNN1 LDOC1 NIT1 RND3 AKR1C3 RUFY3 SIK1 TPD52L1 IFIT1 PDZRN3 FLRT3 SPG21 AKR1B10
VTCN1 AIM2 GNAI1 NCSTN SLAMF7 TNFRSF21 STMN2 CXCL9 LRRC15 DAPK1 TRIB3 GASK1B FBXL5 GBP2 ZNF432 RGS4 MOCOS BTBD3 AHNAK2 ITPR3 TENT4A APOL1 STAM RTN1 VEGFA
SLC7A7 LGR4 SUGP2 EXT1 CRYAB CD74 CYBB AGTPBP1 SLPI GBP1 PLAAT4 LAPTM4B LAMA5 GADD45A TNFAIP2 REG1A PLXNC1 FGFR2 USP3 IL1A GATA6 SLC12A7 WASHC5 UCP2 SRC
TMEM259 MMP2 CXCL10 INSM1 XAF1 ZNF536 LY6E LIMK2 CA2 FBN2 GPNMB CD300A MCTP1 SNX10 SLC20A1 NDRG1 CREB1 KDM5D TLR4 UPK1B GOLT1B CADM1 ADGRE2 GDF15 SORT1
MCUB BEX1 REC8 ADGRL2 BRD4 TFPI2 PLAAT3 PTS PTP4A3 NDRG4 SPP1 WDR91 GLS DAAM2 SHTN1 CASP10 SNAP25 MAN2C1 IFIT3 MYO1D SLC7A5 ATF3 ATP2B1 FZD6 CD1D
PAN2 CXCL11 COL6A1 NLGN4X MMP7 ITPRID2 LIPG IL1B NUDT9 PKD2 VLDLR SH3GL3 CDK5RAP3 PRELID3B IFI44L EFHD1 PDE4DIP RBM34 GMPR LRRC8D PAFAH1B1 PGGHG PTGS2 YIPF3 NCOA3
PFKL NRCAM ADCY2 MAN2A1 KRT81 LGALS3BP ERMP1 CYP2D6 KIAA0930 FUT1 LRP12 ANXA4 CUL7 CDK5R1 FGL2 PMM2 PAX6 FTH1 APOL6 HOXB6 SAMSN1 MANSC1 SDS MYRF COL4A6
PIK3R3 PLXNB2 TIMP2 PLXNB1 DLX5 ASPA GABRE CHN2 NVL EMX2 IFIT2 ADAMTS1 NOTCH1 CCNL1 PRKCQ
